Organism: Homo sapiens
Source: Enrichr library LINCS L1000 Chem Pert Consensus Sigs
Set type: genes differentially expressed after treatment with a drug or compound
Resource: https://maayanlab.cloud/sigcom-lincs/#/Download

Up-regulated or higher (246):
ACP5 ACTB ADA ADD3 ADORA2B AGRN AGT AHR AK2 AKR1C3 ALCAM ALDH1A2 ALOX5AP ANKRD46 ANXA1 ANXA4 AP1S1 AQP1 AQP3 ARG2 ARHGDIB ARHGEF40 ARMCX2 ASF1A ATP6V1D
BAMBI BCL2A1 BLNK BMP4 C3 CAMK2N1 CAPG CAV1 CAV2 CCND2 CCR7 CD1A CD1C CD200 CD53 CD59 CDCA4 CDK1 CHEK2 CHRDL1 CKAP4 CLEC4A COTL1 CRABP2 CREG1
CRYBG1 CTNNAL1 CTSH CTSS CXCL14 CYB5A CYP1B1 CYP26B1 CYP4B1 CYTL1 DAB2 DDB2 DEFB1 DIMT1 DKK1 DLC1 DMAC2L DNAJB9 DNASE1L3 DUOX1 DUSP11 E2F2 EDN3 EDNRB EFHD1
EFR3A EIF1AY ELK3 EXT1 FABP7 FADS2 FOXC1 FSTL1 FZD1 G0S2 GATC GATM GJA1 GLRX GM2A GNAS GPM6B GPX3 GSTO1 HBB HNMT HOPX HPGD HPGDS HSDL2
ICAM3 ID3 IFI16 IFI27 IFIT1 IFITM2 IFITM3 IFNAR1 IGFBP6 IGSF6 IKZF1 IL1RN INAVA IPO13 JCHAIN JPT2 KCNJ15 KCNJ16 KDM5D KRT1 KRT18 KRT19 KRT23 KRT7 LGALS1
LIPA LITAF LPAR1 LTF LY96 MAL MAP2K6 MAP7 MCOLN1 MDFIC METRN MRPL15 MRPL33 MRPL39 MSRB1 MXRA5 MYOF NAB1 NCF2 NDRG2 NEBL NEDD9 NFAT5 NFATC3 NMB
NNMT NOTCH1 NOTCH3 NRIP3 NRP1 OLFML3 P2RY14 PAK1 PCLAF PEA15 PECR PERP PGAM1 PKIG PLEKHF2 PLK2 PLPP3 PLTP PLVAP PPIF PPP1R3C PRKD3 PRPF4 PTGER4 PTPRO
QPCT RAB27A RAB32 RAD23B RARRES2 RBKS RCAN2 RFC2 RFTN1 RGL1 RNASE6 RND3 RPS4Y1 S100A10 S100A11 S100A2 S100A8 S100A9 SALL1 SALL2 SCGB1D2 SDC2 SELENOP SELL SFTPB
SH3YL1 SLC15A2 SLC25A46 SLC47A1 SLC5A6 SMPDL3A SPATS2L SPCS3 SPIN1 SPINK1 SPRED2 SRGN STAC STK17A STX3 SUMO3 TACSTD2 TAF9 TAGLN2 TF TFPI TGM2 THBS2 TIMM17A TMEM176A
TMEM176B TNC TNFRSF11B TPBG TPD52 TPD52L1 TPM4 TPST2 TRIM29 TRIP6 TUBA4A TXN TXNDC9 TYROBP UCHL3 UGCG VAMP8 VWA5A WASF3 XPNPEP1 YTHDF1

Down-regulated or lower (242):
ABCB6, ABCC5, ABCF1, ADGRA3, ADIPOQ, AGR2, AKAP1, AKAP9, AMDHD2, ANKRD10, ANKRD11, ANO1, ARGLU1, ASNS, ASS1, ATP2A3, BAG6, BRD2, BTN2A1, C2CD2, C2CD5, CAB39, CALCOCO2, CALD1, CANX,
CBX1, CCNL1, CCNL2, CD163, CDK5RAP3, CDKN1C, CEACAM5, CEACAM6, CENPE, CHMP2A, CHMP4A, COCH, COL10A1, COL11A1, COL4A2, COMP, CPT1A, CREBZF, CSGALNACT1, CSRP1, CYFIP2, CYP51A1, DCLK1, DDX10, DDX42,
DDX5, DIRAS3, DLK1, DRC9, EIF3B, EMILIN1, ENTPD6, EPCAM, EPS8, FAM117A, FAM193A, FAP, FBXO21, FGF13, FOXO4, FZD5, GADD45A, GAS6, GGA1, GOLGA8A, GOLGB1, GPATCH8, GPRASP1, GREB1, HACD2,
HDAC6, HELZ, HEPH, HERC2, HMG20B, HMGCS1, HMGN5, HMOX1, HNRNPA2B1, HNRNPH1, HPSE, HSP90B1, HSPA9, HSPB7, HUWE1, IGF1R, IGHMBP2, IGLL1, INSM1, IRS2, ISG20, JMJD6, KAT6A, KDM6A, KIF20A,
KPNB1, LAMP5, LGR4, LMAN2, LPAR2, LUC7L3, MAGEA12, MAGEB2, MAGED2, MAPK9, MAPKAPK5, MAT2A, MDC1, MDK, MED13, MGAT4B, MSMB, MT1X, MTA1, MYLK, MZF1, NARF, NCAPG, NCBP2, NECTIN3,
NFE2L1, NFIL3, NKTR, NOP56, NPDC1, NPIPA1, NPTX2, NSMF, NXF3, OARD1, OFD1, OGA, P4HB, P4HTM, PAN2, PDGFA, PDK4, PDLIM5, PDXDC1, PDZK1IP1, PDZRN3, PER1, PEX11A, PHIP, PI3,
PILRB, PKD1, PKP2, PNKP, PNN, POLR3E, PPP3CA, PRKAR2B, PRKCZ, PRPF8, PRSS8, PTBP2, PTH2R, PTP4A3, PWWP3A, PYGB, RAP1GAP2, RBM5, RBM6, RETREG2, ROBO1, RPL10, RRN3, RTN1, RUFY3,
S100P, SCG5, SERPINB2, SETD5, SFRP1, SFRP4, SFSWAP, SLC19A2, SLC24A3, SLC35A2, SLC35A3, SLC35B1, SLC36A1, SLC38A1, SLC39A6, SLC7A11, SMARCA4, SMC1A, SNF8, SNX11, SPEN, SPTBN1, STAR, STC1, STK10,
STK25, SULT1A1, SYBU, SYT1, TAOK3, TBCD, TENT5A, TFAP2C, TFF1, TFF2, TFF3, THBS1, THBS4, TIMM17B, TIMM22, TIMP1, TMX4, TNFAIP3, TNFRSF25, TNIK, TNK2, TOM1L1, TRIB3, TRIP12, TRPC1,
ULK1, UPF3A, UPF3B, USP9X, UST, UTP3, VAMP2, VNN1, WDR13, WNT4, WT1, ZCCHC14, ZDHHC11, ZMYND8, ZNF532, ZRSR2, ZZEF1

Set: Omarigliptin
